Gene set: Avermectin
Species: Homo sapiens
Database: Enrichr library LINCS L1000 Chem Pert Consensus Sigs
Set type: genes differentially expressed after treatment with a drug or compound
Resource: https://maayanlab.cloud/sigcom-lincs/#/Download

Up-regulated or higher (240):
ABAT, ADAMTS5, AGTR1, AKR1B1, AKR7A3, AMOTL2, ANXA3, AOX1, APOD, APOLD1, AREG, ARHGEF2, ASNS, ATF3, ATF4, BASP1, BIK, BRWD1, BTG1, CALU, CASP10, CBS, CCL2, CCN1, CCN2,
CCNG2, CDC20, CDKN1A, CDKN1B, CEMIP2, CFD, CHAC1, CHMP4A, CLDN3, COL10A1, COLEC12, CREB3L2, CRIP1, CRYAB, CSGALNACT1, CTH, CTSK, CXCL2, CXCL3, CXCL5, CXCL8, CYP1A1, CYP1B1, DDIT3, DDIT4,
DDX3Y, DEFA5, DEFA6, DNAJC12, DNAJC6, DPEP1, DUOX2, DUSP4, DUSP5, EEF1D, EIF1AY, EIF3D, EIF4EBP1, ENOPH1, F5, FABP4, FCGBP, FHL2, FST, GABRP, GADD45A, GMDS, GPM6A, GSTM3, GSTZ1,
GTF2H3, HDAC9, HEBP2, HERPUD1, HES1, HEXA, HHEX, HMG20B, HMGB2, HMOX1, HOMER3, HSPA13, ICAM2, ID1, IER3, IER5, IGFBP1, IGFBP5, IL15, IMPDH2, IRS1, IRS2, JCHAIN, KCNJ16, KDM5D,
KLF10, KLF6, KRCC1, KRT19, KRT81, KYNU, LBP, LCN2, LGALS1, LGALS4, LGR5, LMCD1, LXN, MAP1LC3B, MAP7, MAPKAPK5, MFAP5, MT1E, MT1F, MT1G, MT1H, MT1HL1, MT1X, MTHFD2, MUC2,
MYBL1, MYC, NFIL3, NFKBIA, NFKBIB, NID2, NOTCH2NLA, NR4A1, NRCAM, NT5E, NUPR1, OLFM4, PAN2, PBX1, PCCA, PCK2, PDE1A, PDE4D, PDE9A, PDGFRA, PDGFRL, PDK4, PDZRN3, PGLS, PHF20,
PHGDH, PHLDA1, PKIG, PLA2G2A, PLAAT3, PLAU, PLP2, PNRC1, POU2AF1, PRKAR2B, PROM1, PROS1, PSAT1, PTX3, QRSL1, RAP1GAP, REG1B, RGS16, RIPK2, RMDN1, RND3, RNF144A, RPS4Y1, S100A6, S100P,
SAMD4A, SAT1, SAV1, SCRN1, SCUBE2, SDC4, SEL1L3, SFRP1, SGCE, SH3YL1, SHMT2, SLC12A2, SLC16A6, SLC24A3, SLC27A6, SLC2A10, SLC38A2, SLC39A14, SLC3A2, SLC75A1, SMAD3, SOX10, SPINK4, SSPN, STC1,
STUB1, SYNGR3, TBX3, TENT5C, TFF1, TFF3, TG, TGFBI, TGIF1, TLK2, TM4SF1, TOX3, TPD52, TPK1, TRAPPC6A, TRIB3, TSC22D3, TSHR, TSKU, TSPAN31, TSPAN4, TTYH1, TXNIP, UBQLN2, UFM1,
UPF3A, UPK1B, USP9Y, UST, VEGFA, VPS28, VTCN1, WASHC4, XPOT, ZBED2, ZFPM2, ZHX2, ZIC1, ZNF721, ZSCAN18

Down-regulated or lower (248):
CALR, CENPB, CTSH, GPI, PODXL, S100A8, TMEM14A, GAL, TMC5, IDH3A, GULP1, SCPEP1, TGFB1, ACSL1, WIF1, B4GAT1, PTGIS, RRM1, GM2A, COL1A2, COX6B1, FASTKD5, SNX7, LMNB1, PDZD2,
PGAM1, HSPA1A, SLC46A3, ENAH, GALNT6, PCOLCE2, EMP1, CDC25A, GALNT14, PAK1, PRDX2, AKR1C2, DCHS1, PASK, MALT1, ARAP3, PRKACB, SLPI, ATRN, GSTP1, ALOX5AP, SCEL, PTPRA, KDM6A, SRD5A1,
DHCR24, COL1A1, MPZL2, POLR2I, SLC26A2, SFTPD, GLUL, IRF8, POSTN, TK1, AHNAK2, DPYD, EML3, SFTPC, CD14, FABP5, USP6NL, BIRC5, PAFAH1B1, FEN1, GYS1, ALDH3B2, NSG1, KRT5, AQP3,
GINS1, P3H2, LGALS3BP, NT5DC2, FASN, CD200, IFITM1, ADGRL2, PDZK1IP1, RFC2, SCML1, CLEC7A, HPGD, IL1RAP, NKX3-1, TFRC, STXBP2, FN1, IL2RG, ZNF185, DLD, TGM2, ELP1, MN1, AK1,
C4BPA, GABRE, MACF1, CACNA2D2, PGC, TMEM164, SPON1, FKBP5, GLO1, KRT1, ITPKB, VWA1, KRT14, CCNF, PCNA, SNRPB, CA2, SPRR1B, SELENBP1, DIAPH1, DACH1, SUB1, CRCT1, UBE4A, IQGAP2,
SUPV3L1, S100A2, TNIP1, FH, DTL, GPC3, S100A7, RIMS3, ATP11B, DFFA, ANPEP, PITX1, STXBP1, EIF1AX, MREG, AK4, LIG1, CD52, ARHGEF4, BCAT1, CYB5A, NDNF, CNPY3, CSTA, SFTPA2,
KRT6A, COCH, THBS4, LCP2, SFXN1, NEFM, FLG, TNC, SLC37A4, MKI67, NDRG1, AUTS2, ABHD6, CXCL13, PRSS21, IFITM2, WFDC2, PSME3, TCFL5, CA12, SLC6A8, PRAME, CES1, ALDH3A2, GSTA1,
NCAPD3, ZDHHC6, CD74, MNDA, SFN, ACACA, A2M, KCTD12, LTF, NPTX2, SMC1A, LDHA, IMPA2, GINS2, PKM, NEFH, AKR1C3, DSTN, SPRR2B, MOXD1, PDZK1, CDK5R1, SIRT3, MCM3, ENC1,
ARHGDIB, ABCD3, OGDHL, LGMN, CCNA2, PI3, MTUS1, MYD88, RGS4, SPINK5, LGALS2, CLDN10, MCM6, SAMM50, CALML3, MCM10, ABCB6, CDC42, SLIT2, PRODH, CNTNAP2, PLXNA1, TIMP2, TMX4, SLC47A1,
SEC16A, LSP1, IL1RN, PUDP, MECOM, IFITM3, KIF20A, AKR1C1, MAOB, BST2, CTSZ, SFTPB, S100A9, FGFR3, ENPP2, CBX6, CHI3L1, PARP2, RBBP7, SERPINA1, PDLIM7, SCG2, PRKCA
